Organism: Homo sapiens
Source: Harmonizome dataset LINCS L1000 CMAP Chemical Perturbation Consensus Signatures
Set type: small molecule perturbation
Association: gene-small molecule associations by differential expression of gene following small molecule perturbation
Measurement: gene expression by L1000 assay

Increased expression (247):
MAPK1IP1L, GOLPH3, SC5D, PANK3, TMEM50A, TARS1, ZNF443, SUSD6, DCAF4, EPB41L2, TERF1, EGR1, LGR4, TANC2, VAMP7, SOS2, G3BP1, OTUD4, PIN1P1, MTDH, MOCS1, OXTR, PGK1, ALDH7A1, PBRM1,
GMEB1, ZFPM2, GRAMD2B, MARCHF6, DAAM1, XPO1, NUP210, PGM3, GLI3, INSR, USP22, RGS17, DMXL1, BBC3, SLC38A1, KATNIP, VPS13B, FOXN3, BRPF1, AVIL, TRIB2, SERINC5, CD70, TMX4, DAG1,
FZD3, MEX3C, TAB2, DDX11, KLK1, DPYSL3, FMR1, CPNE3, EHD4, ATP2B2, ARID5A, USP32P2, CORO7, AZIN1, C21orf91, STAT1, WT1, FOSL2, IQSEC1, TYK2, SMC1A, TRAPPC2, RGS6, RAB14, NEDD9,
RTRAF, FNBP1, CSNK2A1, SORL1, UBXN2B, NCALD, TFRC, SYNE2, API5, BICD1, SAP30L-AS1, CACNG4, STK3, VASH2, CPSF6, USP33, SH3BP5, S1PR1, FXYD2, KIF21B, TMEM135, MAML1, RNF6, AGO2, RORA,
ELF4, SEPHS2, REEP5, CLIP2, RABGAP1, RAP2C, EIF1AX, RAB17, HECA, ADAMTS5, ARF4, RAD21, CELF3, FBXW2, FGF12, ATRN, SETD5, KLK11, MSH6, SLC25A46, LMNA, CLEC2D, MCCC1, MAP2K1, KPNA2,
NRBF2, NOAZFP, SLC25A32, PRMT2IP, NDUFA5, HACD2, SP2, TBC1D4, CHSY1, RAB5A, MAP4K5, IRS1, HS3ST3A1, ALDH5A1, SLC38A2, PLAAT3, CLDN14, RNF139, PSMG1, NFATC2IP, CYRIA, SOX3, SMCO4, TCP1, CRYBG1,
ZNF706, PITPNB, PIK3R1, NR4A2, E2F3, TCEA1, APOD, SLC39A14, CTRL, BCAT1, VCPKMT, PKD2, MFAP5, LZTS3, GOLGA8A, RDH11, PTPRA, SLC35E1, ATG16L1, GID4, ZNF318, KHDRBS3, RC3H2, ASTN2, SFPQ,
IDH3A, NR6A1, NPTX2, GCDH, ELOC, TNXB, HIVEP1, BAZ2A, IRF4, TOP2B, HNRNPA2B1, HSPA4L, OPRPN, DNM1L, SEC31A, SERPINA5, ENTREP1, FOXO1, TNFRSF8, ATXN7, EIF2AK3, GCH1, PDGFB, PPP1R16B, HSPA9,
COLEC11, DERL1, DMTF1, COL11A1, TMX1, PROSER1, MTMR9, GMNN, VPS26A, KLK10, PPM1A, MEF2A, CAMK2N1, FAM3C, LPIN1, AGL, EGR2, NOS1AP, EIF4G2, HIVEP2, FOXJ3, PABPC3, RNF19A, SUN1, GTF3C5,
IL21R, MED14, DOCK4, SLC7A1, CCDC47, VPS4B, MISP, CTH, MON1B, SGPL1, KDM5C, OXCT1, TWIST1, RBM41, OR7A10, KLHDC8A, VPREB1, LRRC8E, CNIH1, HPRT1, CRNKL1, RPAP2

Decreased expression (242):
FOXF1, F2RL2, DSN1, HAUS5, SECTM1, DHX35, TUBB1, RTF2, IFT46, HDAC2, ERLIN1, TAS2R14, ZNF154, LTBP4, STAMBP, FRK, SLC25A12, HLA-DRB6, CHAD, GALE, CNR2, UTS2, DYNLRB1, BCL2L10, GDNF,
SNRNP40, NDN, PCDHGB6, TXNRD3, MRPL11, DLX2, ID1, COPS6, ABLIM3, ARL2, FIRRM, TARBP2, LAGE3, RUVBL1, DIDO1, ANAPC13, HIF3A, ITM2C, CETN2, STON1, DPH5, MCRS1, MRGBP, TFPI, HLA-DRA,
OGFOD3, FAM114A1, NDUFS3, DNM3, NPM3, PRORP, KRT33B, IFT52, KRTAP4-7, PYCARD, PRKACB, FSTL4, LZTFL1, NOC3L, GDF5, EMP3, ABCB11, ERGIC3, NDUFB2, CISD1, TRAPPC6A, DIPK2B, MSRB2, H1-10, CWF19L1,
DERA, RRAS, CBLN1, DCTD, COL9A3, ABCG2, NFE2L2, ACTR5, DNAJC7, GEMIN7, ATRAID, F2RL3, CFAP46, GPR20, OR7E24, H2AC8, DGKG, ZNF767P, LOC100130331, HYDIN, PSMA7, EFEMP2, H2BC3, CSTPP1, NECAP2,
LSM4, TAPBPL, ADTRP, DSPP, TRPC3, ZNF783, TFDP3, TUBGCP2, GLIPR1, SNRPD2, DGUOK, HLA-DMA, ROS1, PDK2, FMO4, RPAIN, MAPRE1, LRP5L, SYT2, PFDN5, GRIA2, SLC52A1, LAX1, IFNA7, ASB13,
P2RY14, ATP1B4, ANP32A, LAMC3, FBXW10B, KAZALD1, TRMT112, PTENP1, OR2B6, DNPH1, CRACDL, SMAGP, ARHGEF4, ABHD17A, ECI2, CD63, DRD5, CFAP70, FBXO40, TZMP1, TRIM48, AKR7A2, SCAND1, SLC35B1, GTF2A1,
SELENOW, MYL5, OTUB1, LARP4B, GRIN2C, OXLD1, PAAF1, HFE, GNG11, IFNA4, CD1E, XPA, NIT2, TPD52L2, FBXW4, SIX3, IFT54, ZNF385D, IFT27, MRPL40, MYL6B, RIMS1, LGR5, VPS11, DUOX1,
DPM3, LITAF, ASPSCR1, MS4A2, TRPC2, PDE3A, ACSL5, ZNF750, PTPRN2, TNS2, NAALADL1, AGK, PARL, CASP4, MYOZ3, SIVA1, PTPRM, HEMK1, PSMB3, FZD10, ZNF552, EVA1B, H2AC13, NFE2L3, HSD17B11,
POLR2C, CACNA1G, ITPRID2, HHIPL2, UTP25, CNTN5, MNDA, CARS2, CLUL1, IGSF6, DCAF17, KCNJ15, IFT81, RFX3, CPA3, ADAMTS6, OR7C1, FUT2, HIVEP3, SUPT4H1, CDC123, C11orf21, THNSL2, NDUFB8, ULBP1,
CPNE6, NTF3, GSS, PDE6B, CZIB, IFNA6, SAXO6, BAG1, ARHGAP24, USP9Y, NEURL1, MFAP4, SCGB1A1, GABRD, KCNC3, SFTPD, CENPX

Set: BRD-K72488042
